# CPC010 MCF7 24H-11k-629s-10.0

Organism: Homo sapiens
Source: Enrichr library LINCS L1000 Chem Pert
Set type: genes differentially expressed after treatment with a drug or compound
Resource: https://clue.io/

Up-regulated or higher (45):
- USP14 (ubiquitin specific peptidase 14)
- CYP2W1 (cytochrome P450 family 2 subfamily W member 1)
- ERLIN1 (ER lipid raft associated 1)
- ARHGAP15 (Rho GTPase activating protein 15)
- NVL (nuclear VCP like)
- SNCA (synuclein alpha)
- C6orf120 (chromosome 6 open reading frame 120)
- CDHR1 (cadherin related family member 1)
- APBB2 (amyloid beta precursor protein binding family B member 2)
- AHR (aryl hydrocarbon receptor)
- ARHGAP11A (Rho GTPase activating protein 11A)
- MISP (mitotic spindle positioning)
- IHH (Indian hedgehog signaling molecule)
- ARG2 (arginase 2)
- BLOC1S1 (biogenesis of lysosomal organelles complex 1 subunit 1)
- PECR (peroxisomal trans-2-enoyl-CoA reductase)
- GH1 (growth hormone 1)
- ATF4 (activating transcription factor 4)
- ACTL7A (actin like 7A)
- APOB (apolipoprotein B)
- FASTKD2 (FASTK mitochondrial RNA regulator 2)
- HESX1 (HESX homeobox 1)
- DECR2 (2,4-dienoyl-CoA reductase 2)
- CBLL1 (Cbl proto-oncogene like 1)
- CD33 (CD33 molecule)
- ADH5 (alcohol dehydrogenase 5 (class III), chi polypeptide)
- ASCL1 (achaete-scute family bHLH transcription factor 1)
- DPM2 (dolichyl-phosphate mannosyltransferase subunit 2, regulatory)
- LDHC (lactate dehydrogenase C)
- B4GALT1 (beta-1,4-galactosyltransferase 1)
- TRIM13 (tripartite motif containing 13)
- C2CD5 (C2 calcium dependent domain containing 5)
- BCL7B (BAF chromatin remodeling complex subunit BCL7B)
- ADCK2 (aarF domain containing kinase 2)
- ERAP1 (endoplasmic reticulum aminopeptidase 1)
- PGM1 (phosphoglucomutase 1)
- ADRA2A (adrenoceptor alpha 2A)
- PTK2B (protein tyrosine kinase 2 beta)
- CGGBP1 (CGG triplet repeat binding protein 1)
- CRY2 (cryptochrome circadian regulator 2)
- ZSWIM1 (zinc finger SWIM-type containing 1)
- ARL4C (ARF like GTPase 4C)
- ASRGL1 (asparaginase and isoaspartyl peptidase 1)
- STK10 (serine/threonine kinase 10)
- TMEM258 (transmembrane protein 258)

Down-regulated or lower (31):
DFFB ARID4B CHML CCHCR1 XK KCNQ2 NPHS1 NPHS2 NR4A2 PTPN21 PLA2G2E PTMA INPP5B MCTP1 KIF18B GLYR1 ATOX1 HMOX1 BCAR3 CACNA1D AURKA TAPBPL EHBP1 HUS1 COL5A1
CLCN7 CCDC81 JMJD7 APOC4 CCNC XRCC4
